Organism: Homo sapiens
Source: ChEA3 benchmark signatures
Content: genes that go up after a single transcription factor is knocked out, knocked down or overexpressed (GEO study)

Genes (177):
ABCC8, ACLY, ACP5, ADAM21, AKR1C4, ALDOC, AMIGO1, AMT, ANXA2R, AOC3, ARF4, ARRDC3, ASIC3, BAGE4, BCL11A, BEST2, BHLHE40, BICRA, BPI, BTBD16, CADM3-AS1, CCNK, CDK2AP2, CDR2, CEP95,
CHRM3-AS2, CLCN6, CLK3, CMTM8, COL6A3, CPEB2, CSF3, CSN3, CSNK2B, CTSL, CXCR4, CYP27B1, CYP2S1, DDIT3, DEFA5, EFNB2, ELF4, ENTHD1, ERN1, FAM110A, FAM114A1, FAM117A, FAM222A, FAM95A, FASN,
FGF13-AS1, FGFBP3, FHIT, FOXF1, FRMPD2B, FXYD5, GADD45A, GATA6-AS1, GCM1, GGTA1P, GLIS2, GLUL, GPCPD1, GPIHBP1, H2AC8, H2BC15, HCP5B, HERPUD1, HES1, HES4, HOXA4, HSF5, HTRA1, IDH1-AS1, IL1RAP,
INA, INSIG1, IRS2, KDELR3, KLHDC2, KLHL11, KRTAP4-6, LIF, LINC00421, LINC00708, LINC00892, LINC01002, LINC01119, LRRC25, LRRC42, LRRC75A, LTBP1, MDC1, MLC1, MRPL39, MS4A6E, MT1E, MT1F, MT1G, MT1H,
MT1HL1, MT1X, MT2A, NINJ1, NLRP14, NLRP8, NLRP9, NMUR1, NRIP2, NTRK1, NXT1, ODF2, OR2H4P, P2RY2, PCAT6, PCYOX1L, PEAR1, PHF1, PIAS3, PIMREG, PLA2G2F, PLK2, POM121C, PPDPF, PPIF,
PPT2, PRODH2, PROSER1, PTENP1, PYCR1, QRICH2, RAB17, RAB33A, RAB3A, RAD54L, RBM43, RDM1, RNF44, RTL9, RUSC1-AS1, SAP130, SAT1, SCD, SCN4B, SDCBP2, SEC13, SEC16A, SEC24A, SELENOM, SF3A2,
SLAMF6, SLC24A5, SLC7A5P2, SMG1P3, SMPX, SNAI1, SPATC1L, SRPX, STN1, TEX29, TLCD1, TMEM108-AS1, TMEM86B, TMEM97, TP53INP2, TRIM63, TSC22D3, UCP2, UGT1A9, UPK1A, USHBP1, VEGFA, VGLL2, WBP2, ZFAND2A,
ZFY, ZNF529-AS1

Experiment: ZXDC KD HUMAN GSE45417 CREEDSID GENE 885 UP
